Gene list: Bone-Marrow-Derived Jnk1 Yeast Candida GSE83265 1
Species: Mus musculus
Database: Enrichr library RNAseq Automatic GEO Signatures Mouse
Study: GSE83265
Set type: genes differentially expressed between conditions of a GEO RNA-seq study

Up-regulated or higher (250):
Nradd, Zfp955a, Guca1b, Cd80, Ccdc73, 3830403N18Rik, Sorl1, 2900026A02Rik, AC149090.1, Zscan2, Zfp65, Zfp54, Galnt3, AI661453, C1qtnf6, Pnpo, Nxpe4, Miga2, Ttf2, Pacc1, Gm14399, Eif2s3x, Ptges2, Aimp2, Trmt112-ps2,
Tmem71, Smyd5, Amz1, Homez, Fasn, Srl, Cyp51, Cdc42bpa, Zfyve9, Mtus2, Gmds, Ncoa4-ps, Slc35b4, Fam53b, Tcea3, Fchsd2, Col15a1, Psph, Clec4a2, Tmem176a, C730034F03Rik, Dhcr24, Tmppe, Txn2, Stard4,
Zranb3, Gm20458, Clec5a, Slc7a1, Gm14403, Sh3rf1, Gemin4, Gm10163, Cd28, Arhgap35, Nudt7, Atp2a3, Gcat, Gyg1, Eqtn, Spata13, Supv3l1, Fhad1, Marcksl1, Adhfe1, RP24-77E13.10, Xlr3a, Rundc3a, Tyw5, Atpaf1,
Plekhh1, Rcan3, Xlr4a, Trim15, Colec12, Acads, Pdgfb, Atp8b4, Pdss2, 2810047C21Rik1, GM21860, Aatk, Rab32, Bsn, Nme6, Lca5, Adgre5, Tmem51, Gm20517, Cd59a, Miga1, Tmem181b-ps, Gpr18, Cd33, Siglece,
Zfp580, Uqcc5, Add3, D130007C19Rik, Idi1, Glud1, Hspb9, Scn3a, Rpap2, Zfp267, Tmem176b, Milr1, Gm14418, Kcnj10, Ppp1r36dn, Napsa, Shld2, Psma8, Tmod2, Xlr4c, Mrps26, Als2cl, Xrcc6, Zfp414, Ccdc148,
Gm14434, Haus7, Cd24a, Nefm, Tal1, Jazf1, Gm14305, GM28048, Nlrc3, Sfxn1, Cpq, Hoxa1, Rinl, Pradc1, Frey1, Fam217b, Nek6, Tmem14a, Sla, Pole2, Xlr3b, Gm21748, Tsfm, Nup210, Blmh,
Myo7a, Zfp951, Cc2d2a, Vwa7, Armc10, Ebi3, Mboat1, Gm26992, Itpr3, Fkbp5, Bend6, Gm20605, Uchl3, Zbed3, Usp28, Hmgb1-ps8, Camk2b, Kdm6a, Pbdc1, Desi1, Zfp120, Golm1, Tmem97, Zfp930, Nuak1,
Dnajc27, Ccdc127, Get1, Foxred2, Lzts1, Fbxo21, Mvb12b, Mccc2, Zfp61, Itgal, Pms2, Nipsnap1, Pcdhgb7, Atg9b, Ptgs1, Ccdc146, Rpl35rt, Plcb2, Rpl19-ps11, Mfng, Pam16l, Apof, Slc24a5, Slc35g1, GM10719,
Glmn, Slc22a21, Gm28437, Gm20482, Zdhhc3, Pskh1, Arhgef18, Syngr3, Siral2, Spc25, Coq10a, Adgra3, Drg2, Mcoln3, Nkain1, Kdm5c, Npas1, Icam2, Ttc39a, Il7, Xlr4b, Txk, Ppa2, Tedc2, Tubgcp5,
Zfp772, Scn1b, Eef1d, Cacfd1, Anxa11, Bcas3, Agap2, Mansc1, Abitram, Fmc1, Smyd4, Dynlt1b, Gm17084, Gm12397, Plekha5, Pilrb2, Il12rb2, Zswim3, Plxdc2, Vill, Wdfy1, Nlrp3, Chd9, Cnbd2, Gm6710

Down-regulated or lower (249):
2410004B18Rik, 4921536K21Rik, 4930431P19Rik, Abca17, Acer2, Actg2, Adarb2, Aebp1, Angpt2, Ankrd55, Anxa11, Arhgap42, Arhgef12, Art2a, Asb18, Baiap2l1, Bcat1, Bgn, Bloc1s4, Bmal1, Bmp1, Cacna1b, Cald1, Capn11, Cavin1,
Ccl6, Ccn1, Ccn5, Cd200r3, Cdh2, Cdkal1, Celsr2, Cfap74, Chpf, Cldn12, Clec2i, Cnn3, Col1a1, Col1a2, Col22a1, Col3a1, Col4a1, Col4a2, Col5a2, Col6a1, Col6a2, Col6a3, Col7a1, Col8a1, Coro2b,
Cpsf4, Cpt1b, Cryab, Cyp4x1, Cystm1, Dbn1, Ddah1, Ddx3y, Dhtkd1, Hrh2, Dmrta1, Dusp2, Ebf1, Eda2r, Efcab7, Eid2b, Eif2s3y, Enah, Epas1, Eps8, Erdr1x, Erhrt-ps, F830045P16Rik, Far2, Farp1,
Fat1, Fbxo36, Fermt2, Flnc, Fn1, Frmd5, Fscn1, Fzd5, Gabra2, Glp2r, Gm10033, GM10718, Gm10941, Gm11331, Gm11400, Gm12751, Gm13002, Gm14410, Gm14421, Gm14654, Gm14735, Gm14914, Gm15696, Gm15812, Gm16238,
Gm20056, Gm3470, Gm43070, Gm45015, Gm4779, Gm5403, Gm5617, Gm6793, Gm7645, Gm7887, Gm8250, Gm8797, Gm9776, Gpc4, Grb10, Grik5, Gtf2a1, H3c15, Hat1, Hbegf, Hmgb1-ps5, Hoga1, Hsf4, Hspb1, Hspg2,
Htr1b, Ide, Insrr, Itgb3bp, Jarid2, Jund, Kbtbd11, Kcnq3, Kdm5d, Kif5a, Kirrel1, Lama5, Lamb1, Lhfpl4, Loxl1, Lrrc15, Lsr, Ltbp2, Mamld1, Map1b, Mapk8, Mark1, Mast1, Mmp11, Mmp23,
Mxra8, Myh10, Myl9, Mylk, Ncam1, Ncoa4, Nedd4, Niban3, Nlgn2, Nlgn3, Nmrk1, Nmrk2, Nox4, Npdc1, Nt5e, Oaf, Ocstamp, Id3, Osmr, P3h4, Padi3, Pear1, Phldb2, Piezo2, Plat,
Pm20d1, Pnma1, Podnl1, Pold3, Ppp1ccb, Prrx1, Ptk2, Ptprf, Ptprg, Pygm, Rasip1, Rbfox2, Rcn1, Rcn3, Rgs20, RP23-220F20.2, RP24-77E13.4, Rpl31-ps8, Rps7-ps3, Rras2, Ryk, Sall2, Sema6a, Serpinf1, Serpinh1,
Shc2, Slc16a9, Slc18a1, Snai2, Socs2, Sparc, Spdl1, Steap2, Sulf1, Syde1, Taf15, Tagln, Tead1, Tenm4, Tex14, Tgfb3, Timp3, Tjp1, Tln2, Tmem202, Tmem254, Tmem267, Tnc, Tnfsf14, Tnk2,
Tnn, Tpm2, Tppp3, Tra2a, Tsen2, Tshz3, Tspan13, Tspan18, Ttc39b, Ube2t, Ugcg, Unc5c, Usp6nl, Ust, Uty, Vcam1, Vegfd, Vldlr, Wtip, Yap1, Zbtb18, Zbtb46, Zcchc3, Zfp960
